# Nevirapine_A-427

Organism: Homo sapiens
Source: Harmonizome dataset Tahoe Therapeutics Tahoe 100M Perturbation Atlas
Set type: drug perturbation
Association: gene-drug perturbation associations by differential expression of gene following drug perturbation
Measurement: gene expression by RNA-seq

Nevirapine perturbation in A-427 cell line (Tahoe Therapeutics)

Increased expression (100):
- HSP90AB1 (heat shock protein 90 alpha family class B member 1)
- NLGN1 (neuroligin 1)
- DST (dystonin)
- HNRNPA2B1 (heterogeneous nuclear ribonucleoprotein A2/B1)
- PDE4D (phosphodiesterase 4D)
- PCBP2 (poly(rC) binding protein 2)
- EEF2 (eukaryotic translation elongation factor 2)
- SERPINB2 (serpin family B member 2)
- RPL3 (ribosomal protein L3)
- TENM3 (teneurin transmembrane protein 3)
- CCNL1 (cyclin L1)
- HNRNPU (heterogeneous nuclear ribonucleoprotein U)
- PPP6R3 (protein phosphatase 6 regulatory subunit 3)
- ERBB4 (erb-b2 receptor tyrosine kinase 4)
- TOP2A (DNA topoisomerase II alpha)
- XPO1 (exportin 1)
- TPI1 (triosephosphate isomerase 1)
- ANXA1 (annexin A1)
- STARD4 (StAR related lipid transfer domain containing 4)
- YAP1 (Yes1 associated transcriptional regulator)
- EIF4G1 (eukaryotic translation initiation factor 4 gamma 1)
- ECT2 (epithelial cell transforming 2)
- MMP12 (matrix metallopeptidase 12)
- YBX1 (Y-box binding protein 1)
- DYRK1A (dual specificity tyrosine phosphorylation regulated kinase 1A)
- PLK2 (polo like kinase 2)
- ROBO2 (roundabout guidance receptor 2)
- HNRNPH1 (heterogeneous nuclear ribonucleoprotein H1)
- HNRNPA1 (heterogeneous nuclear ribonucleoprotein A1)
- LRPPRC (leucine rich pentatricopeptide repeat containing)
- ALDH1A1 (aldehyde dehydrogenase 1 family member A1)
- HSP90AA1 (heat shock protein 90 alpha family class A member 1)
- TMSB10 (thymosin beta 10)
- NPM1 (nucleophosmin 1)
- WDR43 (WD repeat domain 43)
- CENPF (centromere protein F)
- PNN (pinin, desmosome associated protein)
- LMO7 (LIM domain 7)
- FXR1 (FMR1 autosomal homolog 1)
- DDX5 (DEAD-box helicase 5)
- LDHA (lactate dehydrogenase A)
- PRKDC (protein kinase, DNA-activated, catalytic subunit)
- HNRNPA3 (heterogeneous nuclear ribonucleoprotein A3)
- RPS19 (ribosomal protein S19)
- SYNCRIP (synaptotagmin binding cytoplasmic RNA interacting protein)
- TXNRD1 (thioredoxin reductase 1)
- PDGFC (platelet derived growth factor C)
- EIF4B (eukaryotic translation initiation factor 4B)
- MATR3 (matrin 3)
- CPOX (coproporphyrinogen oxidase)
- DPYD (dihydropyrimidine dehydrogenase)
- EEF1G (eukaryotic translation elongation factor 1 gamma)
- PICALM (phosphatidylinositol binding clathrin assembly protein)
- TBL1XR1 (TBL1X/Y related 1)
- SFPQ (splicing factor proline and glutamine rich)
- GNAI1 (G protein subunit alpha i1)
- NCKAP1 (NCK associated protein 1)
- GJA1 (gap junction protein alpha 1)
- EIF4G2 (eukaryotic translation initiation factor 4 gamma 2)
- ERRFI1 (ERBB receptor feedback inhibitor 1)
- CELF2 (CUGBP Elav-like family member 2)
- CNRIP1 (cannabinoid receptor interacting protein 1)
- RSRC1 (arginine and serine rich coiled-coil 1)
- EEF1A1 (eukaryotic translation elongation factor 1 alpha 1)
- CHD1 (chromodomain helicase DNA binding protein 1)
- BIRC2 (baculoviral IAP repeat containing 2)
- CCN2 (cellular communication network factor 2)
- IL6ST (interleukin 6 cytokine family signal transducer)
- DHX9 (DExH-box helicase 9)
- ENO1 (enolase 1)
- GASK1B (golgi associated kinase 1B)
- DNAJC5 (DnaJ heat shock protein family (Hsp40) member C5)
- AXIN2 (axin 2)
- HDAC9 (histone deacetylase 9)
- MED13L (mediator complex subunit 13L)
- HNRNPM (heterogeneous nuclear ribonucleoprotein M)
- HSPA9 (heat shock protein family A (Hsp70) member 9)
- PSMD2 (proteasome 26S subunit ubiquitin receptor, non-ATPase 2)
- PRR16 (proline rich 16)
- CDK17 (cyclin dependent kinase 17)
- MARCHF6 (membrane associated ring-CH-type finger 6)
- OLR1 (oxidized low density lipoprotein receptor 1)
- RPS4X (ribosomal protein S4 X-linked)
- SMCHD1 (structural maintenance of chromosomes flexible hinge domain containing 1)
- CCT6A (chaperonin containing TCP1 subunit 6A)
- PDIA6 (protein disulfide isomerase family A member 6)
- PUM2 (pumilio RNA binding family member 2)
- RPL18 (ribosomal protein L18)
- CRISPLD1 (cysteine rich secretory protein LCCL domain containing 1)
- GABARAPL1 (GABA type A receptor associated protein like 1)
- TPM3 (tropomyosin 3)
- HUWE1 (HECT, UBA and WWE domain containing E3 ubiquitin protein ligase 1)
- AKT3 (AKT serine/threonine kinase 3)
- RACK1 (receptor for activated C kinase 1)
- MYH9 (myosin heavy chain 9)
- NEK7 (NIMA related kinase 7)
- HNRNPH3 (heterogeneous nuclear ribonucleoprotein H3)
- XRCC5 (X-ray repair cross complementing 5)
- EGLN1 (egl-9 family hypoxia inducible factor 1)
- SREK1 (splicing regulatory glutamic acid and lysine rich protein 1)

Decreased expression (100):
- GAPDH (glyceraldehyde-3-phosphate dehydrogenase)
- VIM (vimentin)
- AREG (amphiregulin)
- ACTG1 (actin gamma 1)
- PTMA (prothymosin alpha)
- ANKRD12 (ankyrin repeat domain 12)
- EHBP1 (EH domain binding protein 1)
- TPT1 (tumor protein, translationally-controlled 1)
- VMP1 (vacuole membrane protein 1)
- SCD (stearoyl-CoA desaturase)
- RPS23 (ribosomal protein S23)
- RPS8 (ribosomal protein S8)
- TRMT112 (tRNA methyltransferase activator subunit 11-2)
- RPS24 (ribosomal protein S24)
- TM4SF1 (transmembrane 4 L six family member 1)
- MYL12B (myosin light chain 12B)
- ASPH (aspartate beta-hydroxylase)
- JMJD1C (jumonji domain containing 1C)
- ZBTB20 (zinc finger and BTB domain containing 20)
- HERC4 (HECT and RLD domain containing E3 ubiquitin protein ligase 4)
- TAS2R14 (taste 2 receptor member 14)
- EGR1 (early growth response 1)
- INTS6 (integrator complex subunit 6)
- SLC2A3 (solute carrier family 2 member 3)
- RPS15 (ribosomal protein S15)
- S100A10 (S100 calcium binding protein A10)
- IFIH1 (interferon induced with helicase C domain 1)
- SEMA3A (semaphorin 3A)
- NEBL (nebulette)
- NFAT5 (nuclear factor of activated T cells 5)
- BPTF (bromodomain PHD finger transcription factor)
- PACS1 (phosphofurin acidic cluster sorting protein 1)
- HMGA2 (high mobility group AT-hook 2)
- RAB10 (RAB10, member RAS oncogene family)
- CSNK1A1 (casein kinase 1 alpha 1)
- MYL12A (myosin light chain 12A)
- PITPNC1 (phosphatidylinositol transfer protein cytoplasmic 1)
- ANKHD1 (ankyrin repeat and KH domain containing 1)
- KDM2A (lysine demethylase 2A)
- DLGAP1 (DLG associated protein 1)
- RPL34 (ribosomal protein L34)
- VDAC1 (voltage dependent anion channel 1)
- EIF1 (eukaryotic translation initiation factor 1)
- RTN4 (reticulon 4)
- GLG1 (golgi glycoprotein 1)
- PHF20 (PHD finger protein 20)
- IGF2BP3 (insulin like growth factor 2 mRNA binding protein 3)
- RPS29 (ribosomal protein S29)
- SBF2 (SET binding factor 2)
- GCG (glucagon)
- TBC1D32 (TBC1 domain family member 32)
- CAMTA1 (calmodulin binding transcription activator 1)
- FER (FER tyrosine kinase)
- PABPC1 (poly(A) binding protein cytoplasmic 1)
- SNX14 (sorting nexin 14)
- CCNI (cyclin I)
- CCND1 (cyclin D1)
- RBMX (RNA binding motif protein X-linked)
- ASH1L (ASH1 like histone lysine methyltransferase)
- MYO1D (myosin ID)
- WSB1 (WD repeat and SOCS box containing 1)
- TBCA (tubulin folding cofactor A)
- LRRC23 (leucine rich repeat containing 23)
- RPS11 (ribosomal protein S11)
- CEP350 (centrosomal protein 350)
- HSPB1 (heat shock protein family B (small) member 1)
- RASAL2 (RAS protein activator like 2)
- BRCA1 (BRCA1 DNA repair associated)
- KDM4C (lysine demethylase 4C)
- RPL8 (ribosomal protein L8)
- LRRFIP1 (LRR binding FLII interacting protein 1)
- CHCHD2 (coiled-coil-helix-coiled-coil-helix domain containing 2)
- SEPTIN7 (septin 7)
- GOLGB1 (golgin B1)
- CBX3 (chromobox 3)
- ERO1A (endoplasmic reticulum oxidoreductase 1 alpha)
- KPNB1 (karyopherin subunit beta 1)
- MAP1LC3B (microtubule associated protein 1 light chain 3 beta)
- AKAP12 (A-kinase anchoring protein 12)
- NSRP1 (nuclear speckle splicing regulatory protein 1)
- LOC102724023 (glutamine amidotransferase class 1 domain containing 3B)
- AP3B1 (adaptor related protein complex 3 subunit beta 1)
- PCDH9 (protocadherin 9)
- PCLO (piccolo presynaptic cytomatrix protein)
- KHDRBS1 (KH RNA binding domain containing, signal transduction associated 1)
- ATP11A (ATPase phospholipid transporting 11A)
- HLA-B (major histocompatibility complex, class I, B)
- H1-0 (H1.0 linker histone)
- KIF13A (kinesin family member 13A)
- WASF2 (WASP family member 2)
- RPS13 (ribosomal protein S13)
- TULP3 (TUB like protein 3)
- PDCD6 (programmed cell death 6)
- RPL38 (ribosomal protein L38)
- RPL28 (ribosomal protein L28)
- REV3L (REV3 like, DNA directed polymerase zeta catalytic subunit)
- ACTR2 (actin related protein 2)
- BRI3BP (BRI3 binding protein)
- N4BP2L2 (NEDD4 binding protein 2 like 2)
- KRR1 (KRR1 small subunit processome component)
